genistein-5595
Homo sapiens, Harmonizome dataset CMAP Signatures of Differentially Expressed Genes for Small Molecules

Set type: small molecule perturbation
Association: gene-small molecule associations by differential expression of gene following small molecule perturbation
Measurement: gene expression by microarray

Increased expression (99):
ADAM17, AKAP1, ALS2CL, ANKRD2, ATP2B4, ATXN7L1, BIN1, BTNL3, BUB1, CA5B, CAMKK2, CASP10, CELF2, CEP250, CHRNA2, CKMT2, CLEC4E, CNN1, CNTNAP2, DEF6, DNAJB9, DNAJC13, DNASE1L3, DYRK1A, DYSF,
EGR3, EZR, FBXO21, FGF3, FLJ11292, FRK, GREB1, GREB1L, GSPT2, H2BC15, H4C3, HCN4, HIVEP3, HTR1F, HUS1, IL24, ING2, IRF4, KCNJ5, KCTD17, LIF, LLGL1, LMTK1, MAOA, MAPK10,
MINDY3, MUC5AC, NCKIPSD, NDOR1, NDUFB7, NELL2, NOVA2, NPC1, NPY1R, NTM, NXPH3, PCDHB12, PMAIP1, PML, POPDC3, PRKCI, PTPN11, R3HDM1, RASAL2, RIPK2, RPLP2, RRN3, SCD, SEC24D, SGK1,
SLCO2B1, SNCA, SPP1, SRSF5, SYDE1, TAAR5, TAS2R1, TCN1, TCP11L1, TGFA, TMEM38B, TNFRSF25, TP63, TRBC1, TUBA3C, TUBA4B, USP34, UTP18, VPS37A, WIPI1, YY2, ZNF235, ZNF236, ZNF37BP

Decreased expression (99):
ZNF747, DEAF1, ADAMTS13, CEP112, KREMEN2, CORO7, LZTS3, HCRTR2, NUDT18, ARRB1, MANBA, KRT15, DOK5, SLC7A9, B3GNT4, OPRPN, PLA2G3, CYP17A1, MSI1, DNAJA4, SLCO2A1, SMARCD3, PODNL1, SPRY2, IQCC,
SPAG4, LRRTM2, PDE6B, LOC157562, CD1A, TMEM121, OVOL1, IRF1, EPB41L5, SLC22A4, H4C1, CYP1A1, LRFN3, HCAR3, DIP2A, SLC16A4, NPFFR1, ONECUT2, S100A9, SSTR4, RHOBTB2, HOXA4, LMO2, DUSP2, TNFSF13,
VIPR1, HTR1E, THBS3, MAPK8IP1, H2BC17, NACA2, CRLF1, ZNF408, EXO5, SGCG, VHL, CA5BP1, CHST11, MRPL41, EXD3, LRRC15, IFT54, FAM53B, RNF122, VPS9D1, GCNT2, MMP15, RHBG, PRELID3A, GLI3,
ARC, FBRS, TNFRSF14, TARP, SECTM1, CD34, EGFL7, CRYGC, TAOK1, LRRC37A3, NOD2, RNASE2, DUSP13B, PKD2L2, SLC12A8, ZFHX2, CLSPN, ABLIM3, CD3D, WFDC2, A4GALT, NYNRIN, ATP10D, EVPL
